Organism: Homo sapiens
Source: KnockTF
Method: differential expression after knockdown or knockout of a transcription factor or cofactor; direction is not given

Most changed genes, in the source's order (500):
IL7R, GREM1, DHRS2, SFTA1P, H2BC5, IGFBP3, INHBB, H2AC6, ANXA3, CAVIN2, AMIGO2, HSPB2, NEXN, CCDC9B, KRCC1, SCG5, KCNN4, MAJIN, TMEM200A, TEX14, ACTC1, CRYAB, H2AC8, H2BC21, NLRP10,
SERPINB7, GBP3, GLIPR1, GFPT2, ALPK2, SHISA2, ZCCHC24, PEG10, H2AC17, CFAP251, PCYOX1L, PAG1, DKK1, GFRA1, CDKN1A, SHISAL1, MPP7, PEAR1, ADORA2B, SH3GL2, GTF3C6, RFESD, TST, TH, LOC93622,
H2BC6, STC2, RBM4, LRRC10B, PDE1C, H1-2, ADAMTS6, TGM1, ACSL1, TLCD1, SERPINH1, TRIM55, PEX39, LRP11, SERPINE1, ZNF114, PDGFC, TXNIP, HKDC1, HOMER3, PCDH19, SYNM, GJA1, EFHD1, MRGPRF,
FOSL1, MARCKS, PTX3, SERTAD4, ZNF532, SLC38A5, CNNM4, CAV1, PLAU, PLAC1, GALNT12, ESM1, RBM24, SLFN5, GBP1, UCA1, COX7A1, TRPC4, PLBD1, PLAT, RBMXL1, ZNF618, IMPA2, CAP2, FGF2,
OPN3, P2RX5, ZNF610, LY75, LOC643201, CDKN1C, PCDH17, SLC7A11, PCSK5, SLC6A8, TMEM40, TRIP6, NEK3, RWDD2B, INTU, ABHD15, H1-0, IFI44, CLU, H2BC4, EMP3, POLM, WNT5A, PYCR3, BEND3,
AHR, ABCA17P, CASP4, TM7SF2, SLC33A2, ADAMTS1, C6orf52, SH2D5, RAB15, S100A16, DFFB, LAMB3, HES6, LOX, DGAT1, AHNAK2, ZC3H6, SUSD6, MTMR2, EDN1, CCS, H2BC12, MYEOV, MBIP, BCAT1,
TMEM47, CCDC80, ESX1, SRR, KRT80, IFIT1, H2BC9, H2AJ, DCXR, H3C8, DNASE1L1, RNF182, CCR10, REEP6, PPP1R13L, NMNAT2, BFSP1, ALKBH3, DCLRE1A, SIRT4, BACE1, ARL15, CIRBP, SESN1, RIMS2,
NAGPA, PLEKHA7, TP53TG1, SYTL2, HMGCL, NRIP3, AOX1, OCEL1, NANOS1, MTRES1, PIGH, GPX8, POLE2, IRS2, SLC38A6, FAM171A1, GCH1, EFNB2, PHF19, ELOVL4, CLMB, MGLL, CPT2, FAM234A, STXBP1,
ADCK5, SPHK1, MICALL1, CBX5, ZBTB2, KRTAP4-9, TLE5, ULK1, RPS29, TMEM158, HCP5, SMAGP, UBXN8, MAFF, H1-10, TXNDC15, IFIT3, TAF12, BDNF, KISS1, IFFO1, ANKRD46, G0S2, PLEKHA2, FILIP1L,
SUN3, PTPRR, HOXB7, CTSC, SAMD9, AKR7A3, LETM2, ROBO1, SLITRK5, COL1A1, APOLD1, AKR7A2, CFLAR, ETFRF1, LOC100289361, KBTBD11, E2F8, DRAM1, RIN2, SOD2, EID2B, NFKB1, ZNF689, MME, EMP1,
TBC1D2, MKNK2, FIGN, CYB5D2, OXTR, ITPR1, HCFC1R1, XDH, MED11, FAM241B, MRPL15, FAM167A, RSPH3, ACADVL, FAM149B1, NFKBIE, CHN1, ZFP37, TTC7B, IFI6, CKB, NUDT6, TCHH, KCTD11, RBMS3,
XPOT, MLLT11, CALB1, FAIM, TRPM2, S1PR1, ENDOD1, H2AC14, PPP3CA-DT, COL9A3, ELOVL2, DSC2, TXNRD2, COQ3, PSMB9, TMEM187, RGL1, ADRB2, SAT1, ATP10D, FGF1, KCNN2, NDST2, LY6K, ICAM2,
JAZF1, RBPMS2, ANKRD28, EPCAM, RDM1, GCNT2, RRM2B, PIGF, RAB38, HOXC9, CPE, INSIG1, INHBA, ABCC10, PAQR8, TENT5C, MEST, ARRDC4, FAR2, RETSAT, RASSF2, WWC3, PRDM13, FGF5, CABLES2,
VAMP8, ARRDC3, INA, ANXA1, MAML2, TRAPPC6A, PGCKA1, ASB13, B3GAT3, PIR, SPOCK1, RFPL1S, FIRRM, PKIA, SACK1B, ETS1, MLPH, DSC3, FAM107B, XPC, DECR2, THAP10, SEPHS1, TMEM216, THOC6,
TBC1D8, UBE2J1, DDX19B, IL27RA, LOXL1, IRF7, PTBP2, DHRS7B, SERINC5, CCM2, CCBE1, ZNF521, ATF1, KLHL15, ABLIM1, HOOK1, SLC43A3, CCDC102A, DZIP3, DNMT3A, SLC66A3, BRD2, POPDC3, TM4SF1, MANBA,
TLCD3A, CSRP2, GNAZ, ZNF827, NLRP11, AP1M2, CLN3, KCTD12, STX12, TGFB1I1, PALM2AKAP2, EPAS1, IFT88, MBOAT2, HS6ST2, ZNF100, NKX2-1, RHOBTB1, IRS1, ZNF16, PLPP6, BCL2L11, AEBP1, ERC2, POLR3GL,
ARHGEF3, FBXO6, KLHL28, ZSWIM6, NID2, GAS6, KIF3B, SLAIN1, PLCL2, ZDHHC2, HSBP1L1, AK3, ANTKMT, ASF1B, GALM, LYSMD2, FZD2, DCDC2, P2RY2, RAB27A, ZNF557, DNER, LOC100131564, PCYOX1, ACYP1,
STAP2, PARP2, C6orf132, TRNP1, C1orf226, PON2, MITF, TUFT1, CCDC86, MDFIC, FAM133A, DDAH2, SRD5A1, SYCE2, PAPSS2, CLCF1, DCAF10, PARP8, AGMAT, PNKP, CFAP119, ALKBH8, LGMN, SEMA3E, TBL1XR1,
FAM169A, EGFLAM, VEGFC, FERRY3, ELK3, MAP3K20, CEBPA, GPS2, BATF3, BCAR3, ORAI3, TPM4, ITGA6, SACK1A, FAS, COIL, NEU1, DDX46, OCIAD2, ZBTB38, ZNF519, PLEKHG4, PNPLA8, ID2, KAT2A,
TRIM32, TSSC4, NEDD4, BCCIP, FLNC, TMEM98, SASH1, SYNC, LAMB2, CDA, H4C11, VANGL2, H2AC25, BID, UPP1, HSF2BP, DENND2A, NRAS, TTLL1, MIX23, ITGA4, MACROH2A2, RETREG3, MFAP2, CNNM3

Perturbed factor: BRD4 (DataSet_01_311)
